Organism: Homo sapiens
Source: Enrichr library LINCS L1000 Chem Pert
Set type: genes differentially expressed after treatment with a drug or compound
Resource: https://clue.io/

Up-regulated or higher (92):
- ABCA5 (ATP binding cassette subfamily A member 5)
- ABR (ABR activator of RhoGEF and GTPase)
- AK2 (adenylate kinase 2)
- ALG8 (ALG8 alpha-1,3-glucosyltransferase)
- ALMS1 (ALMS1 centrosome and basal body associated protein)
- APOE (apolipoprotein E)
- ARHGAP35 (Rho GTPase activating protein 35)
- ARIH2 (ariadne RBR E3 ubiquitin protein ligase 2)
- ASRGL1 (asparaginase and isoaspartyl peptidase 1)
- ATP1A1 (ATPase Na+/K+ transporting subunit alpha 1)
- ATP2B1 (ATPase plasma membrane Ca2+ transporting 1)
- ATP2B3 (ATPase plasma membrane Ca2+ transporting 3)
- ATP6V0A1 (ATPase H+ transporting V0 subunit a1)
- AVIL (advillin)
- B3GALT4 (beta-1,3-galactosyltransferase 4)
- BNIP3L (BCL2 interacting protein 3 like)
- CARMIL1 (capping protein regulator and myosin 1 linker 1)
- CAT (catalase)
- CAV1 (caveolin 1)
- CCND1 (cyclin D1)
- CDK13 (cyclin dependent kinase 13)
- CHRNA9 (cholinergic receptor nicotinic alpha 9 subunit)
- CLEC16A (C-type lectin domain containing 16A)
- CLN5 (CLN5 lysosomal BMP synthase)
- CNMD (chondromodulin)
- COQ8A (coenzyme Q8A)
- CRYGB (crystallin gamma B)
- CRYGC (crystallin gamma C)
- CUL9 (cullin 9)
- DHRS12 (dehydrogenase/reductase 12)
- DIPK2B (divergent protein kinase domain 2B)
- DTNA (dystrobrevin alpha)
- EI24 (EI24 autophagy associated transmembrane protein)
- FOXRED2 (FAD dependent oxidoreductase domain containing 2)
- GFAP (glial fibrillary acidic protein)
- GP2 (glycoprotein 2)
- GPD2 (glycerol-3-phosphate dehydrogenase 2)
- HAVCR1 (hepatitis A virus cellular receptor 1)
- HTR2C (5-hydroxytryptamine receptor 2C)
- HTR3A (5-hydroxytryptamine receptor 3A)
- HUNK (hormonally up-regulated Neu-associated kinase)
- HUS1 (HUS1 checkpoint clamp component)
- IGFBP1 (insulin like growth factor binding protein 1)
- IL27RA (interleukin 27 receptor subunit alpha)
- IRF5 (interferon regulatory factor 5)
- ITGA8 (integrin subunit alpha 8)
- KCNJ12 (potassium inwardly rectifying channel subfamily J member 12)
- KCNQ2 (potassium voltage-gated channel subfamily Q member 2)
- KDM5B (lysine demethylase 5B)
- KERA (keratocan)
- KIF5C (kinesin family member 5C)
- KRT5 (keratin 5)
- LBR (lamin B receptor)
- LEPR (leptin receptor)
- LOX (lysyl oxidase)
- MAPRE3 (microtubule associated protein RP/EB family member 3)
- MLEC (malectin)
- MTERF4 (mitochondrial transcription termination factor 4)
- MTMR7 (myotubularin related protein 7)
- NEU2 (neuraminidase 2)
- NOS3 (nitric oxide synthase 3)
- NPBWR2 (neuropeptides B and W receptor 2)
- NPM1 (nucleophosmin 1)
- NPRL3 (NPR3 like, GATOR1 complex subunit)
- NR4A3 (nuclear receptor subfamily 4 group A member 3)
- OAT (ornithine aminotransferase)
- PATJ (PATJ crumbs cell polarity complex component)
- PHKB (phosphorylase kinase regulatory subunit beta)
- PLCB3 (phospholipase C beta 3)
- PMP22 (peripheral myelin protein 22)
- PPARG (peroxisome proliferator activated receptor gamma)
- PPFIBP1 (PPFIB scaffold protein 1)
- PPP1CA (protein phosphatase 1 catalytic subunit alpha)
- PPP1R17 (protein phosphatase 1 regulatory subunit 17)
- PREPL (prolyl endopeptidase like)
- PTPRJ (protein tyrosine phosphatase receptor type J)
- PYCR1 (pyrroline-5-carboxylate reductase 1)
- RAB27A (RAB27A, member RAS oncogene family)
- RBM15B (RNA binding motif protein 15B)
- RHAG (Rh associated glycoprotein)
- SOX4 (SRY-box transcription factor 4)
- TACC2 (transforming acidic coiled-coil containing protein 2)
- TBC1D1 (TBC1 domain family member 1)
- TCF12 (transcription factor 12)
- TGFB2 (transforming growth factor beta 2)
- TGFBR2 (transforming growth factor beta receptor 2)
- TM4SF1 (transmembrane 4 L six family member 1)
- TM9SF2 (transmembrane 9 superfamily member 2)
- TNK2 (tyrosine kinase non receptor 2)
- UBQLN2 (ubiquilin 2)
- ZKSCAN4 (zinc finger with KRAB and SCAN domains 4)
- ZNF512B (zinc finger protein 512B)

Down-regulated or lower (55):
- RAB27A (RAB27A, member RAS oncogene family)
- BAD (BCL2 associated agonist of cell death)
- PPP2R5A (protein phosphatase 2 regulatory subunit B'alpha)
- KLHL22 (kelch like family member 22)
- PSME2 (proteasome activator subunit 2)
- RUVBL1 (RuvB like AAA ATPase 1)
- ID2 (inhibitor of DNA binding 2)
- ASGR2 (asialoglycoprotein receptor 2)
- ASMT (acetylserotonin O-methyltransferase)
- BARX2 (BARX homeobox 2)
- ASB9 (ankyrin repeat and SOCS box containing 9)
- BTN3A1 (butyrophilin subfamily 3 member A1)
- POLG2 (DNA polymerase gamma 2, accessory subunit)
- ZNF787 (zinc finger protein 787)
- ZSCAN2 (zinc finger and SCAN domain containing 2)
- IGF2R (insulin like growth factor 2 receptor)
- ELK4 (ETS transcription factor ELK4)
- NR1H2 (nuclear receptor subfamily 1 group H member 2)
- LINC01565 (long independently transcribed non-coding RNA 1565)
- DSP (desmoplakin)
- CAPRIN1 (cell cycle associated protein 1)
- ZSCAN12 (zinc finger and SCAN domain containing 12)
- ZNF91 (zinc finger protein 91)
- ZNF83 (zinc finger protein 83)
- ZNF79 (zinc finger protein 79)
- ZNHIT6 (zinc finger HIT-type containing 6)
- CCNF (cyclin F)
- CHD3 (chromodomain helicase DNA binding protein 3)
- DCAF6 (DDB1 and CUL4 associated factor 6)
- DCK (deoxycytidine kinase)
- HLA-DRA (major histocompatibility complex, class II, DR alpha)
- ATP6V0E1 (ATPase H+ transporting V0 subunit e1)
- AOX1 (aldehyde oxidase 1)
- STMN1 (stathmin 1)
- FGA (fibrinogen alpha chain)
- SNX6 (sorting nexin 6)
- AMDHD2 (amidohydrolase domain containing 2)
- ATP6V0C (ATPase H+ transporting V0 subunit c)
- MIR9-1HG (MIR9-1 host gene)
- ZNF862 (zinc finger protein 862)
- DDX19A (DEAD-box helicase 19A)
- ARID4B (AT-rich interaction domain 4B)
- ADM (adrenomedullin)
- BRCA2 (BRCA2 DNA repair associated)
- ZSCAN18 (zinc finger and SCAN domain containing 18)
- CACNB1 (calcium voltage-gated channel auxiliary subunit beta 1)
- FBRS (fibrosin)
- C2orf72 (chromosome 2 open reading frame 72)
- APOC4 (apolipoprotein C4)
- ZNF783 (zinc finger protein 783)
- CDK16 (cyclin dependent kinase 16)
- FPGS (folylpolyglutamate synthase)
- ZNF821 (zinc finger protein 821)
- ZNHIT3 (zinc finger HIT-type containing 3)
- ZNHIT2 (zinc finger HIT-type containing 2)

Set: CPC006 OV7 6H-bjm-ctd2-9-10.0
